Set: Lead(IV) Acetate-600 mg/kg in Saline-Rat-Kidney-1d
Species: Rattus norvegicus
Database: Enrichr library DrugMatrix
Set type: genes differentially expressed in rat or human cells and tissues after a compound
Resource: https://ntp.niehs.nih.gov/drugmatrix/

Up-regulated or higher (371):
Acsl4, Akr1b15, Akr7a3, Alas1, Aldh6a1, Amfr, Anapc11, Ankrd13c, Anxa1, Arf4, Arhgap11a, Arl6ip5, Arl8b, Atp1b1, Atp5f1c, Atp5mc1, Atp5mf, Atp5pb, Atp6v0b, Atp6v0e2, Atp6v1f, Bag1, Bcap31, Bcl7c, Brk1,
Btf3, Btf3l4, Bzw1, C1h11orf58, C1qbp, C5h1orf210, Calm2, Calm3, Cbx5, Ccna2, Cct2, Cdc50a, Cdca8, Cdk1, Cdkn2c, Cdkn3, Chchd3, Chordc1, Chpt1, Churc1, Ciao2a, Ciao2b, Cib1, Cks2, Clec4f,
Clta, Cltc, Cmbl, Cmpk1, Col4a5, Comt, Cops9, Coq3, Cox14, Cox5a, Cox7a2l, Cox7b, Creld2, Cryab, Cryz, Cstb, Ctsh, Cxcl10, Cxcl11, Cyb5b, Dao, Dazap1, Dcn, Dctpp1, Ddit4l,
Decr1, Dnaja2, Dnajc8, Dnajc9, Dstn, Dusp11, Dusp7, Dync1i2, Eef1b2, Eif2s1, Eif2s2, Eif4a1, Eif4e, Ephx1, Etfb, Ewsr1, Fam111a, Fam162a, Farsb, Fbxo22, Fh, Fkbp11, Fth1, G0s2, G3bp2,
G6pd, Gabarap, Gatm, Gbe1, Gclm, Gdf15, Gdi2, Gemin6, Glrx3, Glyatl2, Gnpnat1, Gpc4, Gpx2, Grpel1, Gsr, Gsta3, Gstp1, H2ax, H2az2, Hadhb, Hao2, Haus4, Hdip1, Hif1a, Higd2a,
Hmbs, Hmgb1, Hmgb2, Hmgn1, Hmmr, Hnrnpf, Hnrnpk, Hnrnpm, Hprt1, Hsd17b10, Hspa5, Hspa8, Hspe1, Hypk, Ibsp, Id2, Idh3a, Idi1, Ifrd1, Immt, Isyna1, Kcna2, Kdelr2, Kifc1, Krcc1,
Kti12, Lactb2, Lage3, Lamtor2, Ldha, Ldhal1, Llph-ps1, LOC685548, Lrpprc, Lsm3, Lsm5, Ltap1, Luc7l2, Lypla1, Lyplal1, Lyz2, Manf, Mat2b, Mcrip2, Mdh2, Memo1, Mgp, Mif, Mki67, Mrpl18,
Mrpl32, Mrpl41, Mrpl53, Mrps14, Mrps25, Mrps28, Mrps30, Mrps7, Nap1l1, Ncbp1, Ndfip1, Ndrg1, Ndufa3, Ndufb10, Ndufb7, Ndufs2, Ndufs6, Ndufv2, Nfe2l2, Ninj1, Nme1, Nme2, Nop10, Npm1, Nptn,
Nqo1, Nrep, Nsmce1, Nudt4, P4hb, Pacc1, Paics, Park7, Pcbp1, Pcbp4, Pdcd2, Pdcd6, Pdcd6ip, Pdia3, Pfdn1, Pfdn5, Plpp2, Pnrc2, Pole4, Polr2g, Pon2, Ppa1, Ppp1ca, Ppp1cb, Ppp1r36,
Prc1, Prdx1, Prelid1, Psat1, Psma1, Psma2, Psma5, Psma6, Psmb10, Psmb3, Psmb4, Psmb7, Psmd11, Psmd5, Psme1, Psme2, Ptgr1, Pts, Rab11a, Rab5if, Racgap1, Ran, Rarres2, Rbbp7, Rbis,
Rbm3, Rexo2, Rfk, RGD1563521, RGD1565157, Rhoc, Rida, Rpl13a, Rpl23, Rpl29, Rpl32, Rpl35a, Rpl39, Rpl6, Rps10, Rps11, Rps17, Rps19, Rps20, Rps3a, Rps5, Rps6, Rps7-ps20, Rps8, Rpsa,
Rrm1, S100a10, Sap18, Scoc, Sctr, Sdcbp, Sdf2l1, Sdhd, Sec11a, Selenof, Selenoh, Selenow, Septin2, Serp1, Sert1, Skic8, Slco1a8, Smim26, Smndc1, Snrnp27, Snrpb, Snrpel1, Snw1, Snx2, Sod1,
Sod2, Son, Sorbs1, Spc24, Spp1, Spp2, Srxn1, Ssr2, Stard7, Stmn1, Stmp1, Sult1c2a, Sumo3, Swi5, Tacc3, Tagln2, Taldo1, Tarbp2, Tbca, Tceal8, Tceal9, Tcf19, Tfam, Tfrc, Tgoln2,
Timm10, Timm21, Timm23, Timm8a1, Tm9sf2, Tmed2, Tmed7, Tmem11, Tmem205, Tmem208, Tmem223, Tnfrsf12a, Tomm20, Tpm4, Tpt1, Tuba1b, Tubb4b, Tubb5, Txn1, Txndc12, Uba2, Uba3, Ubl3, Ugdh, Ugp2,
UGT1A6, Ugt2b15, Ugt2b7, Umod, Uqcc2, Uqcrh, Usp14, Utp3, Vdac3, Vps29, Washc3, Wfdc2, Wls, Ybx1, Ywhae, Ywhah, Zc3h15-ps3, Zfand6, Zfp638, Zfp746, Zwint

Down-regulated or lower (229):
Acsm2, Pbld1, Pck1, Med1, Kiaa1191, Cltrn, Slc6a18, Smagp, Slc25a30, Adora3, Dio1, Bkgd, Pttg1ip, Cdhr5, Mpp1, Lamp1, Coa5, Copb2, Abhd14a, Thnsl2, Rab29, Fhl1, Maf, Ren, Tollip,
Tns1, Nat8f3, Sgta, Galnt11, Pah, Slc38a2, Banf1, Fn3k, Fmo1, Ddc, Acy1, Pitpnb, Slco1a1, Pecr, Grhpr, Med25, Pccb, Ldhd, Camk2n1, Tprg1l, Enpep, Glb1, Glul, Bsg, Ces1c,
RGD1564906, Dgat2, Espn, Atp5mc2, Cux1-ps1, Mgst1, Ephx2, Slc22a18, Gucy1b2, LOC103690178, Calb1, Nr1h4, Pyroxd2, Pgk1, Igfbp3, Ctdsp1, Odc1, Krt7, Crtap, Abhd14b, Nit1, Atrnl1, Eci3, Gamt, Tcea3,
Use1, Pacsin2, Palm2akap2, Iah1, Lrpap1, Apoe, Tmem51, Dst, Gipc1, RT1-Da, Dcxr, Ctsd, Smpd1, Gng13, Uap1l1, Eps8, Rab17, Cdo1, Cx3cl1, Abhd17c, Bckdk, Dlat, Bex3, Hrg, Slc22a1,
Mpst, Cox19, Mmp2, Rbp1, Epcam, Mpc1, Tln1, Anxa5, Atp5f1d, Gnmt, Tacr1, Atp5po, Prodh2, Sdhb, Ap2m1, Fahd1, Ldhb, Macrod1, Taf11, Fxyd2, Acox1, Cbx6, Plpp3, Inhbe, Fbln5,
Agxt2, Pkig, Osgin1, Anpep, Alad, Cd63, Sf3b2, Eif4g2, Cisd3, Selenbp1, Ak3, Gpx3, Idh3g, Tff3, Fahd2a, Cndp1, Tmlhe, Cxxc5, Copz1, Acyp1, C18h18orf32, Haao, Btbd2, Atp5mc3, Csde1,
Nudt21, Mesd, Acss2, Selenop, Msrb1, Igfbp5, Prph, Gstt3, Arl2bp, Slc37a4, Ggh, Oxa1l, Pnpla2, H1f0, Slc25a10, Slc17a5, Sptbn1, Cisd1, Tst, Txnip, Rpl10, Cd74, HIST1H4B, Khk, Hadh,
PTHR1, Mrfap1, Scnm1, Nlgn2, Acadm, Bckdhb, Atp5f1a, Cul3, Xylb, Defb1, Oplah, Wbp2, Myh9, Apcs, Rbm8a, Akr1a1, Dpp7, Xpo7, Acadvl, Cops4, C13h1orf115, Ip6k1, Slc7a7, Sft2d2, Gc,
Entpd4, Mbd3, Rnf19a, Prss8, Dpp4, Slc4a4, Slc22a2, Upb1, Ethe1, Nudt16l1, Hmga2, Ndufs7, Lhpp, Vps25, Fbxw5, Degs1, Slc25a3, Cyp2e1, Bri3, Glod5, Dusp3, Slc19a1, Ahcy, Nherf1, Aspg,
Lrp2, Slc3a1, Sparc, Klc4
